# ZKSCAN3

Organism: Homo sapiens
Source: CM4AI KOLF21J CRISPRi Gene Perturbation Atlas, Harmonizome

Up-regulated genes (194):
PRAP1, SEPTIN14, PCDHGB1, NANOS2, INSL6, DMRT1, MYADML2, CABCOCO1, ESR1, MAEL, SLC6A18, APOC2, COX7A1, BAAT, HDC, TMEM11, DEFB108B, OXTR, AKR7L, SPIRE1, KLHL31, ANXA2R, TSSK4, NKPD1, RXRG,
IRX1, OXSM, SNX24, SHE, WNT9B, TMED1, SF3B3, SMIM43, CNTF, CCER2, SPATA31F3, C8B, SLC6A20, FUT5, TAS1R1, GSTA1, GIMAP4, MUSK, GATA4, CBLN3, CALCA, DERL3, PCDHGA9, SCAMP1, FXYD2,
FRG2C, CES1, MAJIN, CHRNA1, XPO7, PCDH20, MYO16, COX7B2, APOBEC4, NPHS2, TACSTD2, SLC26A1, TEX36, SMIM22, SLC22A8, KRT15, SRPK3, ANGPTL3, GPR61, PLVAP, MGAT4D, FGD2, IHH, EDN2, CLEC1A,
PAX3, VSX2, RSRC2, C11orf91, MCCD1, ARMS2, TSACC, PPY, SLC25A52, LYLDT1, FYTTD1, CIMAP1B, FBXW4, SEC22C, CCN5, CLUL1, GHRH, MIA, GSTT4, P2RY13, PRC1, FGF21, ATF1, NUPR1, GMNC,
ADGRG7, OPHN1, MEIOSIN, LONRF2, BEST3, TBX18, AKAP14, PRPF40A, BTG4, P2RX6, CD19, TMPRSS3, CD300LG, CCDC38, IP6K3, OXER1, MYOZ2, CACNG3, CPHXL, RPL3L, COX19, LITAF, TLR1, TRPM4, WT1,
MYPN, TBX1, FOSB, ABHD5, MS4A4E, CNST, TRPC5OS, ZSWIM2, RERGL, PRSS12, ELAVL4, RAB25, UBXN10, UBE3A, PTPRQ, FKTN, TSPAN1, PPP1R3A, SCIN, BCL9, IGSF11, CCDC178, MAGED4, WFDC13, HEATR5B,
DRAM2, MOSMO, LRG1, PGBDF, ITGA11, AVPR1B, TEX12, CH25H, TNFRSF9, CRACDL, C10orf90, PSAPL1, PAIP2, B3GNT6, GOLGA6A, PCDHGB2, IL9R, KL, LOXHD1, ABRA, PDCD1LG2, LRRN4, NEK9, DCPH1, SYT15,
SPDYE16, PDE6G, TSKS, GPR84, IL12A, SEPTIN12, IRX5, PTGR2, CLEC4D, TFAP4, SULT6B1, SYT15B, FAIM, ZNF703, GAB4, ATP13A2, VPS37C, DHH, CCDC87
